NIP7
Homo sapiens, Harmonizome dataset CM4AI KOLF21J CRISPRi Gene Perturbation Atlas

NIP7, nucleolar pre-rRNA processing protein.  (NCBI Entrez Gene Database, 51388)

Set type: gene perturbation
Association: gene-gene perturbation associations by differential expression of gene A following perturbation of gene B
Measurement: gene expression by RNA-seq

Increased expression (51):
- TYW2 (tRNA wybutosine-synthesizing protein 2)
- GOLGA5 (golgin A5)
- RAE1 (ribonucleic acid export 1)
- POPDC1 (popeye domain cAMP effector 1)
- KATNAL1 (katanin catalytic subunit A1 like 1)
- FMN1 (formin 1)
- ATF7 (activating transcription factor 7)
- WWTR1 (WW domain containing transcription regulator 1)
- FAM229B (family with sequence similarity 229 member B)
- PHYKPL (5-phosphohydroxy-L-lysine phospho-lyase)
- MYO1C (myosin IC)
- NTRK3 (neurotrophic receptor tyrosine kinase 3)
- ESPL1 (extra spindle pole bodies like 1, separase)
- CCDC92B (coiled-coil domain containing 92B)
- CFAP73 (cilia and flagella associated protein 73)
- BORCS8 (BLOC-1 related complex subunit 8)
- ATRN (attractin)
- GRAMD1B (GRAM domain containing 1B)
- ANO2 (anoctamin 2)
- LSG1 (large 60S subunit nuclear export GTPase 1)
- ZMPSTE24 (zinc metallopeptidase STE24)
- NOP16 (NOP16 nucleolar protein)
- CCDC125 (coiled-coil domain containing 125)
- CORO2A (coronin 2A)
- ABCA3 (ATP binding cassette subfamily A member 3)
- TRIB1 (tribbles pseudokinase 1)
- KLRG2 (killer cell lectin like receptor G2)
- TADA2A (transcriptional adaptor 2A)
- TBC1D19 (TBC1 domain family member 19)
- ZSCAN18 (zinc finger and SCAN domain containing 18)
- APAF1 (apoptotic peptidase activating factor 1)
- KIAA2013 (KIAA2013)
- ZNF84 (zinc finger protein 84)
- PYGO2 (pygopus family PHD finger 2)
- GLDC (glycine decarboxylase)
- FHOD3 (formin homology 2 domain containing 3)
- CMC2 (C-X9-C motif containing 2)
- ACBD7 (acyl-CoA binding domain containing 7)
- SDC2 (syndecan 2)
- MARVELD1 (MARVEL domain containing 1)
- TRAF6 (TNF receptor associated factor 6)
- MAFF (MAF bZIP transcription factor F)
- PDE8B (phosphodiesterase 8B)
- SAYSD1 (SAYSVFN motif domain containing 1)
- ZC2HC1A (zinc finger C2HC-type containing 1A)
- ARMCX3 (armadillo repeat containing X-linked 3)
- PAQR3 (progestin and adipoQ receptor family member 3)
- SLC36A1 (solute carrier family 36 member 1)
- ELMO2 (engulfment and cell motility 2)
- NUP62 (nucleoporin 62)
- ADISSP (adipose secreted signaling protein)

Decreased expression (29):
- DCPH1 (damage control phosphatase 1)
- FLYWCH2 (FLYWCH family member 2)
- UNG (uracil DNA glycosylase)
- TVP23C (trans-golgi network vesicle protein 23 homolog C)
- MORF4L2 (mortality factor 4 like 2)
- STK25 (serine/threonine kinase 25)
- KIAA0586 (KIAA0586)
- GTF2E2 (general transcription factor IIE subunit 2)
- ATG5 (autophagy related 5)
- TMEM126B (transmembrane protein 126B)
- GMCL1 (germ cell-less 1, spermatogenesis associated)
- CCNB2 (cyclin B2)
- ATXN3 (ataxin 3)
- DRAM2 (DNA damage regulated autophagy modulator 2)
- NT5DC1 (5'-nucleotidase domain containing 1)
- ACO1 (aconitase 1)
- TBCD (tubulin folding cofactor D)
- ZFYVE16 (zinc finger FYVE-type containing 16)
- EGLN1 (egl-9 family hypoxia inducible factor 1)
- MAP2K6 (mitogen-activated protein kinase kinase 6)
- SNF8 (SNF8 subunit of ESCRT-II)
- PGAP1 (post-GPI attachment to proteins inositol deacylase 1)
- DNAAF9 (dynein axonemal assembly factor 9)
- IKBIP (IKBKB interacting protein)
- MGA (MAX dimerization protein MGA)
- DDHD1 (DDHD domain containing 1)
- TM9SF2 (transmembrane 9 superfamily member 2)
- SH3PXD2A (SH3 and PX domains 2A)
- ATP6V0E1 (ATPase H+ transporting V0 subunit e1)
